Organism: Rattus norvegicus
Source: Enrichr library DrugMatrix
Set type: genes differentially expressed in rat or human cells and tissues after a compound
Resource: https://ntp.niehs.nih.gov/drugmatrix/

Up-regulated or higher (282):
Lamb2, Timm10, Ctsd, Srsf5, Ptpn3, Pdp1, Ccdc47, Mtx2, Spop, Wsb2, Rpl32, Btg2, Ints13, Chchd3, Rraga, Nedd4, Araf, Ppfibp1, Tfrc, Coq3, Rps20, Slc35f5, Hfe, Vdac2, Tob2,
Lcp1, Ctsc, Rbm39, Trak2, Hikeshi, Park7, Pdk1, Jun, Slc2a4, Plec, Ppp1cb, Slain2, Egr1, Tgoln2, Ybx3, Slc25a20, Junb, Aqp7, Tmem14c, Per1, Calm2, Tmcc2, Ywhah, Ndufb5, Man1c1,
Tmod1, Atp5mc2, Hipk1, Ckm, Tceal8, Cops4, Son, Nnt, Sod2, Cox6a2, Rbpms2, Mrps14, Cops2, Atp5pb, Bzw2, Pdlim3, Lix1l, Mylk3, Scp2, Csrp1, Gbe1, Nfe2l1, Sypl1, Itgb1, Spry1,
Pdk4, Slc38a2, Npm1, Smad5, Tmem126a, Rbbp7, Uba3, Fyco1, Pgk1, Nudt3, Acot13, Dynlt3, Cpeb4, Med1, Ptpn11, Ucp2, Isca1, Cd63, Spcs3, Gja1, Actn2, Hspb7, Cd36, Abra, Cox7b,
Ldhal1, Eci3, Prdx2, Ndufb10, Lyz2, Sgcb, Cryab, Acat1, Mrps28, Prkar1a, Pacsin2, Dyrk2, Myh9, Fh, Samm50, Pdk2, LOC690109, Pfkm, Txlnb, Cox5a, Cd74, Rpl10a, Nr1d2, Rrad, Got2,
Decr1, Pde4dip, Egln3, Ndufs2, Nudt4, Cav3, Psmd11, Smim7, Ybx1, Vwf, Bckdhb, Tmem11, Ugp2, Plaat3, Slc4a1ap, Csrp3, Selenow, Ankmy2, Ndrg4, Adamts1, Tspan12, Rnf10, Hspb8, Dsp, Uqcrh,
Xirp1, Septin2, Cav1, Tnnt2, Idh3g, Acsl1, Qki, Usp14, Mif, Crat, Bfar, Sik1, C1qbp, Fitm2, Cidea, Eif5b-ps1, Ccng1, Stk38, Ppp1cc, Schip1, Herpud1, Uqcrc2, Ccn2, Ddc, Ddit4l,
Acox1, Atp6v1f, Slc25a36, Coa5, Rufy1, Mybpc3, Timm23, Dram2, Srgn, Ssr3, Rpsa, Ctnnal1, Trim35, Dennd2b, Tnni3k, Phlda1, Cisd1, Rbis, Spink8, Rab6a, Lmod2, Lmcd1, Tmed2, Fam162a, Ndufs6,
Tnni3, Nek7, Gdi2, Atp5mf, Trappc2, Afg3l2, Plpp7, Hnrnpk, Fmc1, Rexo2, Arl8b, Mfn1, Pecam1, Aldh6a1, Morc3, Ogt, Pgm2, Bola3, Echs1, Fhl1, Raly, Depp1, Trak1, Dusp11, Zc3h15-ps3,
Cox8b, Lrpprc, Fkbp1a, Retreg1, Bag3, Fyttd1, Rangrf, Txnip, Cycs, Ewsr1, Tns1, Rpl12, Rps17, Cpt1b, Atp5f1d, Gspt1, Ifrd1, Lhfpl6, Pitpnb, Cpt2, Gmpr, Hdac5, Marchf6, Spag9, Atp5f1c,
Fos, Tpt1, Fahd2a, Zfp36, Etfb, Cxcl11, Tpm1, Hspe1, Myl3, Pacc1, Stard7, Nisch, Fam111a, Tmem65, Mdh2, Ldhb, Prph, Luc7l2, Atp5mc1, Fermt2, Slc4a3, Prdx1, Snrnp200, Dhrs7c, Cyb5b,
Nexn, Ndufv2, Atf3, Fth1, Rreb1, Trim63, Vegfa

Down-regulated or lower (318):
Abhd18, Abi1, Acaa2, Acadl, Acadm, Acadvl, Acta1, Adam15, Adora3, Agl, Agrn, Ahdc1, Akr1a1, Alas1, Aldh3a2, Alpk3, Anp32e, Anxa2, Apln, Apoo, Armcx3, Atp5f1a, Atp5mc3, Atp6v0b, Atp9b,
Baat, Babam1, Babam2, Baiap2, Banf1, Bckdk, Bgn, Bmal1, Bmpr2, Bri3, Bsg, Btbd1, Btf3, C13h1orf115, C18h18orf32, C1qc, Calm3, Card19, Casq1, Casq2, Cavin2, Cavin3, Cbx6, Ccdc141, Cd48,
Cdc42, Cdc5l, Cdipt, Cdkn2c, Cdv3l1, Cfap20, Cggbp1, Chst10, Chtopl1, Churc1, Cib1, Clpx, Cmc1, Col14a1, Col2a1, Col4a1, Col4a5, Col6a3, Copa, Cops6, Cox14, Cox18, Cox7a2l, Cpd, Csde1,
Ctsh, Cxxc5, Cyb5a, Dab2ip, Ddi2, Ddx27, Dlc1, Dnlz, Dnpep, Doc2g, Dpp7, Dusp7, Dync1i2, Dynll1, Egln1, Ehd2, Eln, Emc2, Emc6, Faap24, Fbln5, Fbxo9, Fcf1, Fhl2, G0s2,
Gadd45a, Gars1, Gask1b, Gclm, Gda, Glod5, Gnb1, Gpc1, Gpx3, Guk1, Hadhb, Hand1, Hcfc1r1, Hibadh, Hip1, HIST1H4B, Hopx, Hrg, Hspa5, Hspa8, Htra3, Ibsp, Id1, Id3, Igfbp5,
Ilk, Inhbe, Irf9, Itga7, Itgb1bp2, Ivd, Jup, Kcnk3, Kgd4, Pnp, Kmt2b, Lage3, Lamp1, Lamtor4, Ldb3, Lgals3bp, Lias, Lrrfip2, Ltbp4, Lum, Lzts2, Macrod1, Maf1, Mag, Maged2,
Map1a, Mbd3, Mccc1, Mfap5, Mfge8, Mgat3, Mgp, Micos10, Mims1, Mmp2, Mpc1, Mrpl15, Mrpl16, Mrpl28, Mrpl30, Mrpl45, Mrps12, Mrps24, Mrps30, Mrps33, Mrps35, Mrps5, Mrps7, Myadm, Napa,
Ndufa10l1, Ndufa5, Ndufaf8, Ndufb11, Nlgn2, Nme2, Nol3, Npc2, Nptxr, Nr0b2, Nrep, Nus1, Obscn, Os9, Pabir1, Papss1, Paqr6, Parl, Pcolce, Pcsk6, Pecr, Penk, Pfdn1, Pgam1, Phyhip,
Pitrm1, Pkig, Pklr, Plaa, Plat, Plekhf1, Plk2, Pmp22, Pmvk, Pnrc2, Popdc2, Postn, Ppa1, Ppp1r18, Ppp1r9b, Ppp2ca, Ppp2cb, Ppp3ca, Prc1, Psma6, Psmb3, Psmb4, Psmb7, Psmd13, Psmd4,
Ptgis, Ptp4a3, Pyroxd2, Rab11fip5, Ramp2, Rere, Retsat, Rheb, Rhoa, Rhoc, Rnf7, Rnpep, Rnps1, Rock2, Rpl10, Rpl23, Rpl6, Rpp30, Rps11, Rps15, Rps19, Rps6, Rps8, RT1-Da, S100a13,
S100a4, Sar1b, Scn4a, Scn7a, Sdcbp, Sec11a, Selenof, Selenop, Septin4, Serbp1, Sert1, Sf3b2, Sh3bgr, Shb, Shisa5, Slc25a4, Sln, Smurf2, Snw1, Snx5, Sorbs1, Sorbs2, Sox18, Sparc, Sptbn1,
St3gal6, Stmn1, Stx17, Sub1, Suclg1, Sulf2, Dst, Synj1, Tacr1, Tagln2, Tarbp2, Tcp1, Tgm2, Timm17a, Timm8a1, Tmed9, Tmem204, Tmem256, Tmem38a, Tmem50a, Tmem82, Tmpo, Tpd52l1, Tpm2, Tppp3,
Tprg1l, Trim72, Tspan3, Ttc1, Ttc9, Tubb4b, Txn1, Ube2b, Ube2z, Use1, Usp5, Vim, Vps51, Wbp1l, Zbtb7a, Zeb1, Zfp36l1, Zfx

Set: Pentoxifylline-1170 mg/kg in CMC-Rat-Heart-5d
